Gene list: Propidium
Species: Homo sapiens
Database: Enrichr library LINCS L1000 Chem Pert Consensus Sigs
Set type: genes differentially expressed after treatment with a drug or compound
Resource: https://maayanlab.cloud/sigcom-lincs/#/Download

Up-regulated or higher (246):
ABCA12, ABCB6, ABCC3, ACVR1B, ADAM28, ADAP2, ADCY9, ADM, AEBP1, AFF1, AHNAK2, ALDOB, ALOX5, ANPEP, ANXA10, ANXA6, AQP3, ARHGAP15, ARHGAP32, ATG3, ATP5IF1, ATP7A, ATXN10, AZGP1, BAG3,
BCAS1, BCL11B, BRINP3, C4BPB, CA2, CALML5, CALR, CAMK2N1, CANX, CASK, CCDC92, CCNI, CD36, CD55, CDA, CDH1, CDK6, CDSN, CELSR2, CHEK2, CHI3L2, CITED1, CKAP4, CLCN4, CLTB,
CNDP2, CNPY3, CNTNAP2, COBL, COL1A1, COL4A5, COL9A3, CPA3, CPS1, CPVL, CRELD2, CTSH, CTSV, CXADR, CYB5A, DAPK1, DCHS1, DCLK1, DEGS1, DHFR, DNAJA3, DPP4, DPYSL2, DSP, DUSP1,
EIF3A, ELOVL2, EMP3, ENOPH1, EPHA3, ERBIN, F13A1, FAM13A, FAM216A, FBLN2, FBXO21, FCER1A, FCGBP, FCGR2A, FDX1, FGF13, FGL2, FILIP1L, FOXD1, FST, FTH1, FZD2, GABRE, GAL, GALNT3,
GATM, GNAS, GOLGA8A, GOLM1, GPM6A, GPX3, GRB14, GREM1, HAL, HERC5, HGSNAT, HHEX, HK2, HOXB2, HOXB6, HOXC6, HSD17B2, HSD17B4, HSD17B6, HSPB8, IGFBP5, IGSF3, IL1RAP, IRS2, ITM2C,
JAM3, KLHDC2, KNTC1, KRT10, KRT23, L1CAM, LDHA, LOXL2, LYPD3, MAN1C1, MAN2A1, MAOA, MAP3K5, MAP7, MAPT, MCUB, MFAP3L, MINPP1, MNDA, MS4A3, MS4A6A, MST1, MYOF, NDFIP1, NEFH,
NPTX2, NR2F1, OSBPL3, PARP12, PARP4, PBX3, PDGFC, PDIA3, PDZK1IP1, PERP, PFKP, PGRMC2, PI3, PIGV, PLK2, PLLP, PLPPR1, PMP2, PPA2, PPL, PPM1E, PPP1CC, PRKAG2, PSMC3, PTGER3,
PTP4A2, PTPN13, RAC1, RDX, REG3A, RGS10, RNASE2, RPS4Y1, RTN1, RTN4, RUFY3, RWDD1, S100A10, S100A7, S100A8, S100P, SCD, SCGB1D2, SCGB2A2, SCN3A, SECTM1, SERPINB5, SHTN1, SIKE1, SLC16A1,
SLC1A1, SLC35F2, SLC38A1, SLC46A3, SMC1A, SNX10, SOX11, SPINK4, SPINT2, STAMBP, SYCP2, SYT17, TAF15, TAOK3, TBL1X, TFPI, TGFA, TGFBI, TIMP2, TIMP3, TKT, TLK2, TM4SF4, TMED9, TMEM100,
TMEM123, TMEM176B, TMEM255A, TMEM45A, TMEM9B, TMSB15A, TNIK, TNIP1, TP53BP2, TRAPPC3, TRPM4, TUBB2A, UBE4A, UBR7, USP3, USP9X, UST, VAMP8, WASF1, ZFAND6, ZMYM2

Down-regulated or lower (247):
TNFRSF1B, STK38L, GALNT1, RAB27A, CADPS2, CLNS1A, HLA-DPB1, TM4SF1, GYS1, TTC3, CCN2, HCLS1, KRT81, MMP10, ADAMTS1, ALDH3A1, GPNMB, UBQLN2, PRDX6, MSMB, CEMIP2, MCAM, DOCK4, EXOSC4, GBE1,
MICAL2, UPK1B, KRT13, ICAM1, DHCR7, RFTN1, AKR7A2, PYGM, CEACAM7, TAGLN, KIF5C, XPNPEP1, DDR2, TNNC1, ERG, SELENOP, SLCO4C1, SH3BGRL3, ENO2, SPARCL1, PLOD3, GLS, CDH5, BCL2A1, IFI27,
JMJD6, VEGFA, PHLDA1, SEMA4C, CRISP3, GIPC2, PODXL, SCGB1A1, C7, TNS1, TCIRG1, RHOB, FMO2, CD74, PCOLCE, WWTR1, EYA2, GPM6B, IFNG, GJA1, LSS, CYP4B1, ACTN4, MMP9, GPI,
MT1HL1, UFM1, MSMO1, TICAM1, FOSL2, RGS5, CKM, POLR2K, WFDC2, NME5, SELENBP1, IFNAR1, COL21A1, REEP5, GPD1L, S100A11, GZMH, AAMDC, AUTS2, S100A2, PRF1, GZMB, KRT19, ENG, RARRES1,
STUB1, CTTN, CSTA, SOBP, CBLB, LY75, FPGS, MYCBP, LRRC23, GPX7, A2M, PIGP, CYB561, NRN1, SMG7, VCAM1, CYCS, ANO1, CAVIN3, ZBED2, SOX17, TPM2, NCK2, PTGS2, EHD3,
SMTN, IFITM1, PIP5K1B, MDFIC, CCL5, POLR2I, GGH, TP53, MAGEA3, DHCR24, TFPI2, ACSL3, EPHB2, WT1, NKG7, CHORDC1, SLC12A2, ACAT2, SNAPC1, MRPL48, IGFBP4, LAMB1, JRKL, USP22, TBCB,
SRGN, SLC39A4, ETNK1, IER3IP1, MT1H, QDPR, BPIFA1, NME4, ATP6V1D, NPC1, MT1X, CFI, KLF2, ADD3, SERPINB1, CETN2, PLCB4, CXCL3, SPRR3, PLTP, NFATC3, GSTP1, PPP1R16B, C1RL, ENPP2,
PLEKHA5, MECOM, DCPH1, COX17, SRPX2, CACNA2D2, THBS1, POLR2J, CRNN, MAGEA6, AMACR, FXYD3, CXCL12, LIN37, OGFOD1, S100A13, LPXN, LUM, SOSTDC1, ID1, AQP1, SPAG16, MED21, PRKCQ, ANXA3,
CLIC5, CSRP1, CXCL2, MLF1, MDK, PDE4DIP, MNAT1, GATA6, NDUFA3, NFASC, ACBD3, DLD, TNFAIP3, EOGT, SFRP1, RNASE1, CHI3L1, RPL36, SDC4, CAPNS1, G3BP1, ZIC1, ITGA10, PRR5L, MID1IP1,
BIN1, NIP7, CCL20, NDUFS8, DNAJB1, RBP4, GBP1, ZNF423, SMAD7, UNC119B, XCL1, TAX1BP3, LMCD1, SGCB, CAPN6, CALB1, SPAG1, ADIRF, MSX1, COX6B1, BBOF1, ERCC1
